# 9hr captopril

Organism: Rattus norvegicus
Source: Enrichr library TG GATES 2020
Set type: genes differentially expressed in rat or human cells and tissues after a compound
Resource: https://toxico.nibiohn.go.jp/english/

Genes (77):
Ablim3, Acly, Acsm5, Akap9, Aldh1a7, Arhgef26, Arhgef3, Atp11a, Brd10, Ccnd1, Cdt1, Cemip2, Cyp7a1, Cyyr1, Dhfr, Ednra, Elovl6, Esm1, Fkbp4, Fzd1, Gcnt2, GM20498, Gpam, Hacl1, Hdip1,
Hnrnpa1, Hook3, Il1r1, Irak3, Itga6, Junb, Lepr, Lig4, LOC102549726, Lurap1l, Mal2, Mapkapk3, Mcf2l, MCHM2, Mcl1, Mcm4, Mcm5, Me1, Mt2, Nampt, Nupr1, P2ry1, Papss2, Paqr9, Pla2g12a,
Pnpla3, Retsat, Rin2, Sema6a, Setd5, Slc13a4, Slc34a2, Slc38a2, Slc6a4, Snx5, Socs2, Sparcl1, Srsf1, Stat3, Tbl1xr1, Tcerg1, Tcn2, Tfrc, Timeless, Tmcc3, Tom1l2, Trib3, Tsc22d1, Xiap, Zfp189,
Zfp367, Zfp618
